# CPC014 SKB 24H-a-1065-10.0

Organism: Homo sapiens
Source: Enrichr library LINCS L1000 Chem Pert
Set type: genes differentially expressed after treatment with a drug or compound
Resource: https://clue.io/

Up-regulated or higher (41):
AGTPBP1, ALG12, ALK, ALX3, APAF1, ARHGAP19, ARHGAP6, BHLHE40, BLK, BTBD2, CACNG5, CAPN10, CASP6, CCND1, COL1A1, CYP1A2, ESR1, FBXO11, GADD45A, GP9, GPER1, GPR161, HIGD1A, IDH1, ISL1,
JPT2, KIAA0753, KRTAP2-4, LOXL1, MCM3, MPC2, MYO9B, NEMP1, RUVBL1, SKP1, SYK, TACC2, TRAPPC10, TRAPPC3, TRIM13, ZWILCH

Down-regulated or lower (86):
F7 AKAP13 EXT1 SPINK2 CTNND1 GRID2 ASRGL1 GSTM1 PLXNA1 PLSCR2 CCHCR1 POP4 HLA-B DPP4 CRB1 SNCA CRTC3 SLC27A3 GAPDH TUBB6 CASP1 SSBP2 ADSS2 CLSTN1 NFIL3
PLXND1 PLXDC1 MAIP1 CMPK1 CNIH1 HBEGF RBM15B DFFB CHST5 TARBP1 CABIN1 FKBP4 CRY2 C5 SLC38A7 CDC42EP1 CIB2 SSTR3 SHC1 DRP2 EBLN2 C1orf159 DOK4 CCDC81 IGFBP1
CNOT3 SLC29A1 PRR16 PPP1R14B THAP11 ZNF10 SIKE1 DNAH9 AREG DPF2 HTR3A ATP8B2 GDI2 CPNE3 XBP1 ATP8B4 SPDL1 RRP8 FAM110D DTX3 IGFBP2 RNASEH2A BTD CEND1 HNRNPH2
HTR2C AGGF1 APRT ESRRA RETREG2 ADH5 DTNA BAD COPZ2 PREPL CNOT4
